# Prolyl Hydroxylation Synthesis Cardiomyocytes GSE71560 1

Organism: Homo sapiens
Source: Enrichr library RNAseq Automatic GEO Signatures Human
Set type: genes differentially expressed between conditions of a GEO RNA-seq study

Up-regulated or higher (250):
LNPK, CA9, PLEKHA8, SPRED2, ASPH, STC1, MAP3K2, VPS37D, GPT2, UBC, HDAC5, WSB1, RBPJ, ZMAT4, ADAMTS20, CD300A, KDM4B, PPP1R13L, C8orf58, LRRFIP1, BHLHE40, RNF216P1, PTPRB, YY1, PFKP,
RBM33, CTDP1, ZNF805, TMEM39A, UAP1L1, LIMD1, ENO1, PRKAA2, PPME1, MAP3K9, ECSIT, HK2, GPAT3, RABGGTB, BNIP3L, RNF150, P4HA2, RELT, RP9, EGLN3, MIB2, NDRG1, KDM5C, RASSF1, N4BP3,
PRRC1, POFUT2, RHBDL1, EFNA4, ZNF12, CGNL1, PLCL1, TMEFF1, ALKBH5, MNMIP1, IRS1, UNC119, SCD, DNM2, RORA, HERPUD1, SPRED1, RNF126, FKBP5, PLIN2, CCDC17, DOK3, ADPRS, SMG1P5, IFRD1,
SLC2A14, NAB2, AVL9, KDM3A, DDIT3, YEATS2, MXD1, PFKFB4, STBD1, HECA, GAB2, AGFG1, WDR45B, DCAF10, TNKS, ESYT2, S1PR2, POFUT4, DNAJB2, FUT3, CXCR4, PHF1, DNAH11, SMAP1, EIF2A,
DDIT4, PLOD2, KLHL24, AGAP1, RHOT1, COG3, TFRC, FGF11, HIVEP2, AKAP17A, ARRDC3, RETREG2, EFNA3, NUP58, GID4, NCK2, MED15, TNXB, MTFP1, CCDC107, DGKE, TMF1, PGK1, PPP3CC, TCP11L2,
MAP6D1, SMG5, TBC1D9B, KDM4C, ATF4, HDAC7, NXPH4, DNAJB9, LRP12, ZNF516, RPL17P50, SLC16A3, CREBRF, HK1, P4HA1, PXN, TNIP1, SOCS7, ZNF395, USP32, VEGFA, MAFG, RBM39, SLC6A8, PFKFB3,
FAM47E-STBD1, RBM20, MSL1, INSIG2, SLC5A3, AOC2, RHOBTB2, CCDC85C, PCDH7, NAMPTP1, LDHA, PPP1R3C, HELZ, P2RY11, FHIP1A, MYO1E, SLC2A1, ANKZF1, GPI, SLC2A3, DDX3Y, KRT19, ZNF160, KSR1, TPD52,
RNF38, CCSAP, JMY, RCOR1, CDK19, POPDC1, WDR26, CDK8, ERO1A, HILPDA, PRKRIP1, UHMK1, PLEKHA2, DOT1L, SIAH2, RNMT, SLC35E1, TTC17, ANKRD37, FOXO3, HMBOX1, NAMPT, BNIP1, STX5, ATRN,
ABTB2, AXIN1, ZNF592, DDX41, FAM162A, KDM7A, UIMC1, ALDOA, ZXDC, C1orf21, DENND4B, SNX25, SCAND2P, ECE2, ADM, MAP2K1, BRWD3, MXI1, SLC17A5, TIMM44, NCKIPSD, FER1L4, CASKIN1, CLK1, NELFA,
ZDHHC9, EIF1, IRS2, SQSTM1, WRNIP1, PMEPA1, BBX, LONP1, BEND4, NIPA1, SLC38A2, GAN, SUN1, NGLY1, LSM12, TRAM1, JMJD6, SBNO1, PPP2R2D, KCMF1, STC2, FOS, TBC1D4, MIMS1, ZDHHC17

Down-regulated or lower (250):
USP40, MLH1, WDR31, TRIM34, PLEKHG4, DECR1, TSPOAP1, MCM6, SLFN5, SCRN3, PLCB2, HIBCH, ZNF747, SLC35A4, ZKSCAN7, HLCS, POLD3, GBA1, RXYLT1, RBBP9, NUDT12, EHHADH, RINL, RNFT2, PMVK,
ARMC9, IL17RC, GCSH, MAPDA, LYRM2, SLC16A5, PXMP4, TMEM72, CPSF3, HLTF, EPSTI1, SMYD1, NDN, ZNF425, RUVBL1, FAM86EP, RRP15, STMP1, DDX60L, TM7SF2, RFX5, PIGM, ZNF546, ZC3H4, BBS4,
BIVM, WBP1, SLC26A9, HINT2, ANTXR1, B3GALT2, LASP1NB, WDR11, HNMT, CHURC1, ZNF280D, LYRM7, SPN, LXN, ACCS, C4orf33, DNPH1, NLRP2, RWDD2B, CENPBD1P, WDR77, HPS5, IFT74, NHLRC1, TKFC,
ATF6B, IKBKE, IFIT1, STAT6, IL11RA, ABCD2, SERPINF1, MIMS2, E2F2, NOS3, PNRC2, SURF1, SH3TC2, SPG11, C6orf89, GBP1, POGLUT1, ACOT1, PYROXD2, C1QTNF6, PDE6B, SULT1C4, GDF11, EXTL1, PEX10,
AC213203.1, COPG2, GASK1B, ACAD9, LANCL1, C2orf68, AGPS, MARVELD1, ZNF334, GJA5, THTPA, HHAT, PSKH1, IFT81, ACOT2, LYRM9, ATF7IP, SMIM19, ARSD, C6orf120, RMDN1, ATPSCKMT, CD27, RBM46, TK2,
KNTC1, DGLUCY, NAGA, PCNA, SRR, POP5, SPRYD4, WDHD1, EIF4EBP2, MTRES1, NIPSNAP3B, JMJD7, AKAP3, MRPL24, GTF2H3, EMP2, PDF, KLHL27, KIAA0586, GLB1L, SUOX, SULT1A1, STK36, TTLL1, ZNF658B,
EID1, CTHRC1, ETFRF1, AMT, MCCC2, ESPNL, GCDH, LMOD1, TBC1D7, UROS, KCNIP2, RTN4IP1, PRRT3, WDR91, HENMT1, CHTF8, DZIP3, LCMT2, OSGEPL1, UBE2L6, PPT1, STYXL2, ETFBKMT, ARPIN, RRM2,
SLC4A8, PYCR3, CEP41, BDH2, PHF14, LRRIQ3, MANSC1, FIG4, ACP2, TSPYL3, SEPHS2, TMT1A, WDCP, RP11-611L7.2, UCP2, LNP1, APOBEC2, ACTRT3, RIN2, SCRN2, IMPACT, VWA5A, MMP11, PIK3R3, RTL8B,
IRAG1, PLGRKT, PRPH2, GTF2H5, COA7, MSRB2, HIF1A, GINS4, ACOT13, RP11-111K18.1, THNSL2, SLC35B4, CCDC69, MTERF2, MRPS28, FPGT, PRMT6, PIGP, CEBPZOS, IFT80, PITPNA, CA14, IFI27L2, UBLCP1, THEM4,
DRC11, AC127070.1, GSTA4, PON2, ADAT1, GGACT, UBE3B, GPX7, TGM2, HSD17B8, SRL, TGS1, WDR5B, CERCAM, EEF1AKMT1, PTCD2, NSMCE1, ZNF311, GSTK1, EOGT, TRAM1L1, TTF2, PSME2, POLE2, VMA21

Study: GSE71560
